Increased resistance to  suppression of T-cell proliferation in Primary T-cells, TGFβ1 10.0 ng/mL
Homo sapiens, BioGRID ORCS

KO of the hit genes results in increased proliferation of T-cells even in the presence of suppressive conditions (TGFb1)

Cells: Primary T-cells (T cell)
Setup: Cytokine exposure, 17 Days, TGFβ1 10.0 ng/mL
Phenotype: cell proliferation
Library: Brunello (human) (CRISPRn, knockout, Cas9)
Format: Pool, positive selection
Genes scored: 19347
Analysis: Z-score based on MAGECK score
Hit criterion: Score.1 (ZLFC) > 1.54
Study: Carnevale J (2022), PMID 36002574

Hits (964):
RPS9, TUFM, RNF185, ORC6, CENPB, IGFBP4, MRPL33, PIWIL4, H2BC4, TRPM7, MTIF2, SPARCL1, SLC35F4, PTPRG, FARP1, KRTAP11-1, CAMK2D, L2HGDH, SOCS1, NDUFC2-KCTD14, MTRNR2L1, NonTarget.CTRL212, ZFP36L1, ABHD1, COMMD5,
MRPL10, MRPS34, ATF7IP2, ACTRT3, CXCL9, IMPDH1, HAUS1, PYURF, POLR2F, PKHD1L1, RALB, KRT18, CANT1, SLA, NDUFA1, EIF4EBP3, OR2A5, MYO1H, SEC24B, H3C11, TSPY1, INPP4A, C2orf76, HINT3, RNF7,
FPR1, GULP1, FETUB, CYP2A6, H3C14, TM2D3, GTPBP8, TMCC3, ARHGAP35, KRTAP10-1, MARS2, MRPS26, CCNY, HNRNPH1, CHST12, MRPL44, L1CAM, PHC2, FBXW11, ZSWIM3, UBE2F, GJD3, GPR31, NDUFC1, NCOR2,
STOML2, MAN1A2, C15orf40, TRIM71, TAS2R19, TRAF3IP3, ZNF37A, ARHGAP33, MRPS18A, GIMAP1, PCDHGA12, MCUR1, LAMA3, CCNA2, CLINT1, MRPL20, HOXA11, HYAL3, CAPSL, PPP1R15A, VARS2, GTF2A1L, ELK1, DNAH17, ZNF592,
CHRNA6, LMBR1L, ODF4, XKRYP7, BIRC6, U2AF1L4, INHBE, PGBD3, CHAC1, AIF1, SLITRK2, ARSL, TIAL1, ZNF644, IL4R, ZNF165, ZNF512, CTAG1B, ZNF584, NDUFAF1, TUBA1C, FAM20B, SERTM1, IFT52, IL33R,
MBD5, H2BC1, DGUOK, SOCS5, INTS7, CCL2, GOLGA6A, NXF1, PIK3R2, LDB1, RBMY1D, PLBD2, RERG, CRP, METAP1D, MED16, NME2, BPIFC, ZNF506, DHX58, SH2D5, GJA10, DHRS7C, SCOC, ZEB1,
MYCBP2, MYH8, BCAR1, FDX2, PLA2G3, ZFP2, CDK4, C12orf42, PNRC2, ENSA, GFPT1, PSMD14, RTF2, FAXDC2, GTPBP3, SERINC1, RPP25L, MRPL55, DSCAM, ACAA1, ERI2, PPIP5K2, TP53I11, ASPN, DAP3,
XCL2, CDH23, USP17L25, TLR10, KCNJ10, DRAXIN, ITGAM, ZBTB8B, MMEL1, FAM216A, NTF3, H3C1, PRRG3, METTL17, SCRN3, TAS2R40, CFAP43, MAJIN, ST6GALNAC1, RNF115, COX17, PANK4, ZMYM4, TMTC1, FAM234B,
PIAS3, LINC03122, BTBD10, PRRX1, RAB28, CSGALNACT2, RPUSD4, UCN, VPS13A, BRD7, MSANTD1, CHTOP, MRPS16, INIP, FAH, H2BC13, MRPL39, POC1B-GALNT4, MYL9, ENTPD6, PCDHGA6, MRPS15, GINM1, MYCL, RANBP2,
PLXND1, PXMP2, RPS10, GPR137, BSPRY, ARL5B, RNF168, LMX1B, CCDC82, PNPLA5, DHRS7B, PEG3, CMTM2, GLE1, MYH1, FAM220A, SUMO2, CD7, TBK1, ZNF311, KLHL10, PBOV1, DNAJC15, NDUFS3, CDS2,
BHLHE40, CD8A, MYDGF, LZTS2, SLCO1A2, MACF1, RAB4B, SAT2, BBS10, CT45A7, SPARC, MRPL50, APOLD1, CEACAM7, TPBG, ATP5F1C, MED14, ZCCHC10, DDI1, TIMMDC1, TXNDC9, SDE2, PIK3IP1, UBR5, CDC7,
EXO5, RIC8B, DYNLT2, TGFBR1, IL20RA, TICAM2, TCP11, RBBP5, LNPK, C19orf48P, KRTAP24-1, ZNF879, FRMD4A, REP15, LINC03106, MYBL1, ADAMTS10, RPL30, SDCCAG8, PCDHB15, SH2B3, GKAP1, BAG2, NDUFA11, ZBTB37,
ARID3B, POC1B, ZP1, NDC80, ISCA2, RBMY1F, MRPS2, PUF60, MRPS22, NRDE2, GRM5, TRAPPC3, B4GALT5, SCYL2, BCL11B, NR1H2, MAP3K14, ANKRD60, PDCD7, MYO19, FTL, LDLRAD2, PSORS1C1, SLC35E3, MINAR1,
CC2D2B, CITED2, MKRN3, SCD, ANKRD39, C1RL, MRPL43, CYP4A22, LINC00452, SLC35E2B, LCE2A, KCNH5, CNOT4, RBPMS, TAS2R8, PWWP2B, SSX1, ATP5MC1, USP31, ADAM17, ZCCHC3, NDUFA2, STUB1, GNPDA2, ZNF614,
GATC, NPRL3, TIGAR, NAXD, CDC14B, TUBB8, CA10, RNPEPL1, LRFN3, SAA1, GRSF1, NDUFB4, CD52, CLTA, COL4A5, ALDH3A1, RNLS, NonTarget.CTRL52, ZNF442, NMUR1, SRRM1, PEPD, PRKACA, CNTNAP1, CLEC4A,
FRMD8, NOS3, PRRG2, POLR3G, GRAMD1B, PRRG1, SAC3D1, ANXA1, KHDC4, CCDC73, NTN1, IKZF3, RASA2, DSCR4, FYTTD1, ZC3HAV1, USP17L10, ZDHHC11, SPATA9, NBL1, PTPRJ, C2orf80, WDR5B, CD36, LRATD1,
ZNF324B, ZNF728, RILP, TCF4, MAGEB1, TRIM7, EPO, USP33, NLRP2, PCYOX1, NSD3, SLC39A8, PEX7, MKX, SGCD, EVI5, TMEM222, FREM2, FMC1, NDUFAF4, B4GALNT4, FBXL21P, EPHA8, NDUFC2, MRPS25,
GALNTL6, SERPING1, LRRC71, PIF1, TAFA2, CFAP57, TEX11, CBR1, SFXN2, PHACTR1, SLC66A1, MTPAP, ANKRD24, WNT2B, HIGD2A, RP1L1, ORC5, WWP1, TCAF1, CABP5, TTC39A, MC4R, NonTarget.CTRL85, HTR3C, C14orf132,
HTR6, DNAJC5, C21orf140, CCDC91, SYNJ2BP, SCO1, RCN2, AKAP6, LHX8, MRPL17, ZNF610, OR5I1, MRPL57, NLRP8, LYZL6, DYNLL2, NTMT2, ZBTB32, CCDC81, NFU1, RIPK2, KLRG1, MTCL3, CHMP6, DLGAP4,
PRR16, FREM3, SLC6A7, SLTM, CAMK1D, TBX21, DNTT, DPYD, NDUFB7, TRIM66, HHIPL2, ACSM4, NT5C2, DEFB133, CACNA1H, PARM1, ELF3, WDR74, PINLYP, SULT6B1, PCDHGA8, TVP23A, COA5, PRKACB, TGM2,
TMT1B, FBXO48, MAD2L1, UBQLN3, CRELD2, ARTN, OR8H1, BAALC, TSLP, RXRG, AGGF1, ERAL1, TBC1D3D, CARD19, ZNF543, FUOM, ARPC3, STX17, PPIG, ORMDL3, PELI2, OCIAD2, GGCX, ITGB6, DAZ3,
CTSH, NDUFAF7, MBNL3, PAPPA2, CFAP418, ZBTB5, SLC6A2, NIBAN3, DDHD2, DYNC1H1, OR4D9, GPN3, PBK, C9orf43, USP17L22, GMEB2, CROT, RAB9B, ZNF226, NTAN1, TROAP, PRMT7, CTNNA1, FGF23, UCP3,
HSD17B10, MYORG, FOS, ZNF597, CPSF4L, VASH1, CTDNEP1, CHD3, GNB1, NDUFB5, CFAP184, LRRN3, KCNE3, SKI, OXA1L, MRPS21, SHPRH, ANO10, CCDC183, ESYT3, PGAP2, BRD10, PAWR, ABCC3, MRPS14,
GSR, TCF7L1, CDH15, SHISAL2A, HACD2, FAM229A, ENTREP1, SHCBP1L, ZP4, AKAP4, CCDC117, TFEC, MT1M, SMIM9, TMPRSS6, KRT78, TRIML1, OR2T33, MMP26, F8A3, HINFP, RPUSD3, DNAAF2, NonTarget.CTRL185, CYC1,
SCYL3, C1QTNF7, NKD1, ZNF765, H3C3, HNRNPCL1, IFNA10, TIPIN, IFNK, LYZL2, SYBU, BAD, PTPRT, ICA1L, NUP153, ZNF527, GFM1, CCDC28B, CEP295, NARS2, ANKRD33B, NIPSNAP1, ZNF475, COX7B2, IL19,
ATF7IP, CFAP97D1, RAB41, SLFN13, MRPL34, PPARGC1A, FOLH1B, MED25, STXBP5L, NKX2-4, GFRA3, SMDT1, ZBTB41, MGAT4D, TICRR, NFKBID, ATP5PD, CADPS2, IFT70A, ZNF382, SYNE1, PGBD4, ZNF214, DCP1A, ESYT1,
ZC3H11D, DBH, MOSPD1, TBC1D22B, LIPC, TRIM64C, METTL2B, HSPA4L, GFRAL, GTF2H5, ARSF, SLIRP, XKRX, TMEM42, ABTB3, NDUFB2, CCL27, SLC30A1, DDX46, RNF103, MRPS35, MYEOV, JTB, MTIF3, ADGRB1,
TMEM62, UBE2D2, MOAP1, HLA-DOB, SLC6A18, CA3, ELN, B3GALT1, PTPN2, OBI1, YEATS4, GRAMD2B, CD2AP, ABCB10, CEP192, LRRC30, LIPJ, CXCL1, RAB6D, ANP32D, ATP6AP1, SLCO4C1, C2orf69, LBHD1, SPHK1,
CDH17, ZFYVE26, ARHGEF12, MAGOH, ELAVL4, ERVFRD-1, IP6K1, SNRNP48, ATP5MG, TMEM223, PLEC, CREB3L4, PARP3, QARS1, DZIP1L, STAT6, PPP2R2C, SUPV3L1, KCTD5, MRPL14, AREL1, CLXN, RAB40AL, POLL, QRSL1,
CXCL10, SYCP3, OR51A4, LEF1, DSC1, SORL1, USP38, ACVR1B, CXCL12, MTF2, PIWIL2, OR10X1, ZFAND2A, ALDH8A1, ACOX2, ACADL, NDUFS8, ZBTB47, CR1L, ASTE1, LRRC25, KCNH3, SLF1, TOMM7, CUZD1,
MPHOSPH10P1, MYH14, NonTarget.CTRL99, FAM86B1, C12orf75, OR5AP2, ECPAS, BCR, KCNAB1, NUAK2, LINC03042, JADE3, SLC30A8, RAG2, MRPL40, BPY2, SERPINI1, LINGO4, NonTarget.CTRL68, CCDC87, UQCC1, DUSP10, TIPE2, PMS1, GPN2,
RAB3A, FRAS1, TNS2, H2AJ, ADAMTS9, HSD17B2, SUPT6H, CYRIB, DNAL1, SMIM1, C1QTNF3, SLC10A5, VSIR, DHRS4, OR10K1, NT5C3B, SIGLEC15, SERPINB10, KBTBD7, ZSCAN30, SARS2, ROCK2, CCDC85B, CHST11, KLK12,
RNF212, PAPLN, BEND5, PTGR2, ZNF534, PKD1L2, NDUFAF6, ADORA2A, PPIL6, CFHR4, PYGO1, ENPP1, SGK2, LIN28A, KCNB1, CALCOCO2, WIPF1, CDK15, CTAGE6, ZBTB38, SPMIP4, FAM89A, MAF1, C3AR1, DHX29,
PDZD11, DFFA, SLC16A4, BSCL2, RHBDF1, DAPK1, CCDC159, EEF1AKMT1, KRTAP20-1, ETV3, GCNA, PPTC7, CAB39, ZNF101, XRCC1, SGSM1, NAALADL1, TMEM212, GJA4, RNASE6, KRTAP4-8, XBP1, ZNF462, HEATR5A, GNG12,
KCNK4, UBE2L3, TTC5, BIN2, ZNF257, CHML, FOXO6, CBLL1, PPCDC, C18orf63, MRPL3, ERLIN1, CREBRF, CXCL2, DCK, ITPR2, STK35, OR8G2P, MMP20, C11orf58, KBTBD8, OR10V1, UNC13C, DAOA, UBASH3B,
CMC4, DIS3, SHCBP1, IQCE, ELOB, RABGAP1, SLC17A3, TUBAL3, TEX44, C8orf44-SGK3, MRPL9, PFKFB4, ABCC4, MMACHC, FAIM, ZNF483, OXSR1, AFF3, HYKK, PP2D1, MRPS30, GABRA5, CORO1B, HCAR2, OR8I2,
CIB4, LARP1B, YWHAH, SPTBN1, JARID2, LYPLA1, SP9, LCE6A, ARPC1A, HTR3E, RLN3, IFNA5, C1orf52, NonTarget.CTRL62, ZMIZ1, IBA57, ISOC1, PDLIM2, DDHD1, FLCN, RFXAP, ZNF74, LARP1, AQP6, PVRIG,
STARD6, NRG1, HOXA1, USP45, PCDHA10, PPP1R36, MTMR6, POLR2C, MTA3, PTGR1, CLDN34, FAM167A, ADPRS, PGA4, TRIM64B, RNF222, CCDC85A, KIF9, MECP2, CA11, ZNF155, TCF7, ZNF431, GPR137B, RGS1,
PEX19, CMPK2, YARS2, KTN1, PKDCC, CRYGC, ANKRD46, CT83, OR13H1, SETSIP, SLC6A17, SLC46A2, MTHFD2L, MYLK
